Organism: Homo sapiens
Source: Harmonizome dataset LINCS L1000 CMAP Chemical Perturbation Consensus Signatures
Set type: small molecule perturbation
Association: gene-small molecule associations by differential expression of gene following small molecule perturbation
Measurement: gene expression by L1000 assay

Increased expression (255):
LOC283683, MYL1, CTNND2, GAREM1, CAPN9, EPHX3, CHI3L1, ARHGEF4, CRABP1, SATB2, PDIA2, ECE2, MT4, CLINT1, GPM6B, RPA4, COLGALT2, TLK2, KIAA1614, CDO1, GKN1, ITM2A, SH3GL2, B3GALT4, PPP2R2B,
BEAN1, IP6K2, MAST4, CDKN1C, CCSER2, LINC01587, ZZEF1, AFF2, SEC14L5, BMP2, SPINK2, HJURP, RNPS1, KRT9, SPOCK2, ARL14, CNP, GRHPR, NACAD, COBL, GALR3, CST3, DGCR5, LIM2, MAEA,
PLIN4, SULT4A1, SPAG11B, IRX4, CA2, MAGI1, CD9, RGS6, BEGAIN, NINJ2, TAC1, TUBB4B, TTYH1, FAM193A, ST3GAL5, OTOR, CD320, GRIK1, ABCA2, CRCT1, POP7, APOC2, REEP4, PSPC1, CAMK2B,
ISG20, CADM3-AS1, ACSBG1, MAP2K5, CLDN18, GPRASP1, DAZL, KLHL18, SULT1C2, EXOC3, TNN, RB1CC1, HDAC5, XK, ST8SIA5, CSRNP2, TSC22D2, CD160, ATG13, INTS15, BCAS1, NDRG1, CUL3, PNP, TUBB4A,
TBX21, SAP30L, USP29, TPD52L2, TUBB3, ATG16L1, PIK3C2G, ARSB, WDR25, CLTB, PLXNA2, TRPM3, CTSE, MAN1B1, TIAM2, CYP7B1, KIF5A, SLC24A3, COX6A1, CPE, ARPC5L, CWH43, PENK, IVL, APOM,
UBAP1, C1S, ABHD14A, NDRG4, SALL1, FNDC4, CYP2C18, SLC35A3, CIT, CDH12, GBA3, CHST8, SLC25A38, EDIL3, ATP9A, ACSL3, SCAF4, SSUH2, CCDC92, DNAH9, CYP2C9, MRM3, TIMM22, CLTCL1, ANXA13,
ACTR5, TGFA, PRKRIP1, RTN1, MMP9, ANXA10, PIGG, NEUROD2, SRP14, DHX8, PKP1, RNASE3, GRB10, PLA2G10, RAB6B, KCNMB1, CXCL14, TCTN1, PPP2R2A, HOPX, MT1M, NEO1, ZNF362, PBLD, MAPRE2,
TRAT1, SH3GL3, DUOX2, APBA2, GDPD2, CHRNA9, CSF1R, CDHR2, CORO2B, NR5A1, KLK12, VPS50, PDLIM4, PLAG1, UGT2A3, CRIP2, PTGDS, MYO1E, RBM19, SLC22A11, MAPKBP1, CTSW, CHCHD7, CHIC2, ETV7,
SPAM1, NOP53, HTRA1, PTPRH, CAMTA1, PLEKHO2, CHST10, S100B, TGS1, SPINK4, MUC6, SLC26A3, SEPTIN4, FMO5, NKG7, YPEL1, ZFR2, SCN1B, DOCK3, SETD2, H2BC13, NAB2, PIPOX, NUSAP1, KCNAB3,
NDUFS6, SNTG2, ATOX1, ACSS3, TPH1, SSTR2, ZMAT4, WIPI2, STAB2, EFNA1, SYNM, TOP1, FXYD6, ECHDC2, MAP4K4, CRYBB1, MPDZ, FAM110D, CHERP, RPRD2, RPS27A, SLC6A12, HOXC5, PTPRE, AGAP1,
CPA2, RNF186, PRKCZ, HMG20B, CD6

Decreased expression (246):
LBR FAT1 KRT19 PPIF RPGRIP1L CPOX MAGEA3 ORAI3 QSER1 STX4 KAT8 SLC29A2 ADORA2B CYP4B1 WDR91 SHMT2 MBD5 ANXA4 MAGEA12 ZNF415 PLSCR1 MAGEA10 KRR1 FGF20 RAI14
UQCC1 EFCAB14 ADAM9 LRRC40 EMILIN2 CLIC4 INHBB ALCAM HTR5A FLT3LG TCF4 LPGAT1 FGG FAM86C1P DYNLT1 CDK4 ADAMTSL4 DMBT1 FCGR2B PDGFC ITGAX CACNA1D PSMG1 RAD23A TMC6
GTF2F2 PTBP3 CFB PYCR1 RRAS2 SYPL1 EIPR1 COPZ1 RAD23B PSMB1 TRIM14 RABEP1 SDHB BCKDK NDUFS2 SLC25A24 UTP14A CIITA CST1 LRRC61 TMCO1 PLEKHS1 NT5DC3 HMGCL MAP3K12
SERPINE1 MID1IP1 NUCKS1 CNTRL CNN3 FCER2 IPO9 DPH2 SLC1A6 ZNF155 SPAG8 OPA1 ZBED5 NUP205 PPM1F SLC12A8 SERBP1 RFX7 TBC1D8B CLK2 VPS26C FGGY PDIA5 APAF1 PPP2R3A
ANXA7 NPY6RP OR1D2 ZNF395 LUZP2 DCTPP1 HOXB9 H2AZ2 FPGT GATA4 MELTF OTOF WSB2 MR1 FGF23 PRDM9 UBA7 SEPTIN9 POLR1F IMMT MRPL58 PRAMEF11 CACNB4 TECTA KIAA0040
PXN RARA TNNI3 KCTD20 SYNE3 NUP93 GTF2H4 HSDL2 CASK F7 HSD17B10 IBTK ANKS1B NEBL HMGN4 CLDN14 TMLHE EIF2B5 VIPR1 GPSM2 L3MBTL1 ARHGAP29 ZMYM6 TRO BRD7
TXNRD1 MRPL12 RIN3 SMARCD2 LAMA4 ZFPM2 CYB5B QRSL1 MED4 SULF1 XPC NUP133 CYP2D7 CNKSR1 ELOVL5 CLEC2D EXOC5 GHRH GGA3 HEATR6 HNRNPH3 SDHC GBE1 ZNF702P THBS2
EHF IGFBP4 NFIX RAB3A PCBD1 ADRA2C OSBPL11 FCMR TBXAS1 SMR3A TBC1D16 LIMS1 ELAVL1 BSPRY NR0B1 HLCS POPDC3 NUP107 FADS1 GPR35 TRAM2 PKP2 TTC4 AKAP11 TLR5
BLMH SLC11A1 CTDSPL MORC4 HAND1 DDX25 CYREN GGA2 ADRB1 TWSG1 CCL7 PGM1 VEGFA DUS2 IKBKB TBX6 INHBA PSMA1 RBFOX2 EREG WNT2 G0S2 FAM120A CYP2F1 ANKEF1
STATH COLEC12 CP PLPP2 CHM PRB4 UTP18 PTPRO HS2ST1 GRM8 FCGR2A IFT38 CPNE3 MSTN MMACHC ORC2 PFDN2 SAV1 PFKM ANKRD6 FAM216A

Gene set: BRD-K21990363
